STKLD1
Homo sapiens, Harmonizome dataset LINCS L1000 CMAP CRISPR Knockout Consensus Signatures

serine/threonine kinase like domain containing 1 (NCBI Entrez Gene Database, 169436)

Link: https://ncbi.nlm.nih.gov/gene/169436
Set type: gene perturbation
Association: gene-gene associations by differential expression of gene A following perturbation of gene B
Measurement: gene expression by L1000 assay

Increased expression (250):
ZDHHC6, SELL, CXCL12, PROM1, ARID4A, LGALS13, LXN, PLAT, GPX1, LSM5, RPS4Y1, CPVL, RGS1, TMT1A, LCP1, GAS1, CHRDL1, MAMLD1, ARMCX1, LRIG1, SPCS3, SFRP1, PIP4K2A, NNMT, SORL1,
AKR7A2, TSPYL5, CEBPA, ARMCX2, CEP15, RNASEH2A, SCG5, STK17A, ALCAM, TNC, POLE2, LMO2, RUVBL1, PRKACB, BIRC5, PUF60, SUCLG2, CDH2, SRPX, PBX1, NR2F2, BST2, ATP10A, CXCL6, RPA3,
MCUB, VWA5A, MSRB2, IARS2, TMX1, CD69, ICAM2, DHTKD1, DCXR, NFIB, C7, NUCKS1, GCA, GLIPR1, CDC20, ELOVL6, QKI, GNAS, TBC1D4, SACS, DACH1, TRMT5, LGALS1, ANO10, LAPTM5,
FHL1, ASF1B, PRKAR2B, MBD1, THYN1, RET, PRDX2, CD36, TMEM47, UBR7, XYLT1, CD48, ADH1B, ESR1, MCAM, CCNF, KDM5D, RARRES1, CBFB, ITGB3, GPR183, MSLN, SLC44A4, KIF20A, PTK2,
PRKCQ, CXCL14, CNIH3, ZBTB18, FABP4, BUB3, MDFIC, ANP32E, GEMIN2, PRIM1, LSM4, ATP8A1, HERC5, CCL15, KRCC1, ASRGL1, ELF5, NES, INSIG1, MT1E, FAM216A, DHFR, DLGAP5, IRX5, MSN,
BANK1, TMEM38B, PITX3, HADHA, ATRAID, CLU, TMOD1, CD52, TMED2, TRMT2B, CD2, HPF1, ENPP1, LY75, PCYOX1L, CD300A, NPY, ACAT2, ARL6IP1, OXCT1, LANCL1, FAM30A, TMSB15A, AKR7A3, HELLS,
FXYD6, CDH6, KCNE4, ARMCX6, ERLIN2, PTDSS1, SHLD2, CDCA4, C3, LY86, KHDRBS3, FSTL1, ITM2A, BCL11A, GSAP, HSDL2, TUBA1A, CCNB2, SRPRA, NAT1, PDLIM3, MAGT1, RNF130, MSMO1, FMO2,
CENPF, ELK3, REEP1, RCAN1, TUBB6, LAMP5, RMI1, SERPINB9, MTARC1, TNS1, SSR3, CRIP2, LARS1, GGCT, FZD6, CALR, CBR3, CRBN, CCNE2, PRR5L, ADAMTS1, PPP1R2, RBM34, GPX7, SRGN,
RPS6KA1, PDIA3, NANOG, LEPR, FBLN5, EXOSC9, HSD17B12, CBR4, KIF15, COQ2, PLEK, IMPDH2, AHI1, PCLAF, BSPRY, NME7, SKP1, MLH1, RAD54B, DOK5, MT1H, ADIPOQ, PPBP, ZBTB20, CDKN1B,
NTS, ASH2L, DPY19L4, FAM171A1, SYNE2, FBXO11, BBX, P4HTM, ZNF274, EIF4EBP1, PIK3R1, OCRL, TSPYL4, SEPTIN7, LIPT1, CTSK, MPHOSPH9, OSBPL8, IGFLR1, PRKD3, FBP1, SUB1, PLK1, TEK, FKTN

Decreased expression (248):
GAPDH, PERP, AKR1B10, XIC, S100A9, SYNGR3, GPRC5A, GJA1, KRT6A, ZNF395, DSP, SPINK1, PRAME, IGF2BP3, ADM, NDRG1, IPO13, KRT14, EMP1, CEACAM6, HSPA1A, STC2, COL5A2, MAGEA3, S100P,
AKR1C1, GADD45A, SLC38A1, SPRR1B, ARNT2, KRT15, GCNT3, GPX2, EZR, AMDHD2, TP63, HSPA6, AKR1C3, KLK11, CFD, SERPINB5, INHBB, PLXNA1, AKR1C2, LAMB3, STC1, JUP, CHAC1, PDLIM1, SNAI2,
CLEC2B, TPSAB1, LGALS4, NEAT1, HSPA2, YBX3, FTH1, SPRR2B, PLA2G4A, KLF5, KRT16, PI3, SSX1, RIMS3, SLC16A1, IL1R2, SHC1, CA12, AEBP1, CSTA, APOD, FGB, AGR2, CCNG2, SERPINB2,
TRIM29, SCD5, ARPP19, KRT5, SPRR1A, MEST, PLBD1, PLEKHM1, HSD17B2, BIK, H1-2, SPRR3, MKNK1, ITGA6, MAFB, TESK1, EPS8L2, KRT17, KRT6B, TENT4A, EFNA1, ANXA4, COL15A1, PKP1, TPD52,
FGFR3, S100A10, H2BC5, PIK3CA, HMOX1, RELB, RALB, PRSS23, KRT13, FGG, HIC2, SCPEP1, TRIB3, SHB, TUBB2A, ABCC3, TPD52L1, RGCC, ENAH, CD14, RAB9A, OSR2, SERPINB3, CAV1, CBX1,
HSPA4, SULT1C2, ETHE1, CRCT1, SPATA20, F2RL1, CHST2, ALDH1A1, SLC2A6, AOC1, IER5, PALM, ATF4, ABCC1, ROBO1, STK39, HIRA, COCH, DKK1, HSPB1, ARL14, TWIST1, CALML3, S100A7, RIPK4,
H2BC12, S100A8, ITGB4, SLC2A5, SEMA3C, TGFA, KLK10, IGFBP6, HEPH, RHCG, ANXA1, PSMF1, DNAJA1, VSNL1, CSTB, SFN, GPR87, C1QA, MINK1, SLC6A8, TYMP, EYA1, CLCA2, PLXNB2, MMP2,
BCL3, CTSZ, HSPH1, GCLC, FOXD1, MME, KDM6A, OPHN1, TCP1, COL3A1, MYRF, HK2, SYT1, TNNT1, FGA, FZD5, COL7A1, COL17A1, GLUL, ANGPTL4, CTNND1, ABHD3, MYO1B, BAZ2A, CAV2,
JAG1, LYPD3, GSE1, IGF2R, CTSA, PPL, CD55, DLX5, GSTA1, CCN3, DDX3X, INA, YWHAH, SLC7A11, UFC1, SLC2A1, TMEM176B, TNS3, ISG15, CASP10, MSMB, CX3CR1, AP3D1, COXFA4L2, MYC,
AREG, MAGEA12, CDA, TMPRSS2, CDK5RAP3, MARCKS, TSPAN8, ACO2, ATP6V1C1, PICALM, ULK1, CDH17, CHST15, TCIRG1, LEF1, KRT81, NCOR2, NT5E, C1QB, FHL2, MUC5B, MARK4, SPR
